# Brca1 (DataSet_11_256)

Organism: Mus musculus
Source: KnockTF
Method: differential expression after knockdown or knockout of a transcription factor or cofactor; direction is not given

Most changed genes, in the source's order (200):
Myh11, Actg2, Acta1, Serpine1, Acta2, Cnn1, Ankrd1, Lars2, Myl9, Des, Siglecg, Tgfb3, Aldh1a7, Parm1, Prss23, Grem2, Lmod1, Jph2, Tpm2, F3, Prl2c3, Tspan2, Serpinb9b, Tagln, Thbs1,
Ldb3, Sprr2b, Sv2b, Col8a1, Mylk, Timp3, Hpdl, Sowaha, Itga5, Dpysl5, Inhba, Sorbs2, Ptx3, Palld, Lims2, Ca8, Cdsn, Itpka, Lrrc32, Kif1a, Col10a1, Sdc3, Csrp1, Maob, Selp,
Grin2b, Cpeb1, Pappa, Ptprz1, Lrrc27, Slc14a1, Fmod, Galnt18, Slain1, Plcxd2, Dock3, Scn3a, Cacna1h, Mgll, Ephx2, Procr, Coch, Fgd3, Adra1b, Csf1, Ifit1, Syt13, C430002N11Rik, Myom1, Loxl2,
Pdlim5, Plac8, Tnfrsf23, Lpp, Angpt4, Sapcd2, Pepf, Phldb2, Col2a1, Gpr137b, Plau, Ptgs2, Lox, Rspo2, Prr18, Plin4, Mmp11, Vcl, Ltbp2, Glt1d1, Ak4, F5, Dmrtc2, Aplp1, Fbln2,
Enpp5, Htra1, Papss2, Htr2a, Cap2, Igfbp7, Adap1, Stbd1, Itga11, Pdk4, C1qtnf3, Crlf1, Tspan9, Fgf7, Bmpr1b, Nxph3, Cald1, Itih2, Ldlrad4, Atoh8, U90926, Mfap5, Map1a, Edn1, Cadm1,
Ccdc80, Myb, Prelp, Hmox1, Tgfb1i1, Synpo2, Cnpy1, Wnt4, Nup210, Dysf, Ppbp, Sorbs1, Snord17, L1td1, Mogat2, Tmem151a, Tgfb2, Acsbg1, Nipal4, Rapgef4, Bgn, Tnfrsf11b, Kcnmb1, Mn1, Crim1,
Timp2, Lynx1, Adamtsl3, Gpr149, Trpv2, Tcn2, Tns1, Foxd1, Tmem238, Msrb3, Tinagl1, Glipr1, Lurap1l, Prodh, Tppp3, Bcl11a, Gpc4, Nbl1, Nptx2, Tcea3, Akap6, Ahsg, Tgm2, Mical2, Adra2a,
Pif1, Pcsk1n, Zic3, Foxs1, Traip, Nmnat2, Pnma2, Scn1b, Fn1, Mybl2, Cyp1b1, Hexa, Pcdh1, Pygo1, Alcam, Sp5, B3gnt5, Pip5k1b, Nog, Aebp1, Tap2, Filip1l, Flt1, Ung, Necab1
